# 3hr chlormadinone

Organism: Rattus norvegicus
Source: Enrichr library TG GATES 2020
Set type: genes differentially expressed in rat or human cells and tissues after a compound
Resource: https://toxico.nibiohn.go.jp/english/

Genes (303):
Abcg2, Ablim3, Acer2, Ackr3, Acsm5, Adh4, Adora2b, Alas1, ALDR5, Anks4b, Apol9a, Arfip1, Por, Arhgap11a, Arhgap24, Arhgef19, Arhgef26, Arl8b, Aspm, B4galnt1, Baiap2l1, Bambi, Bcar3, Bcl2l11, Bmf,
Bmp4, C11h21orf91, C2h4orf46, C5l1, Cav2, Cbll1, Ccdc117, Ccdc6, Ccn2, Cdkn1a, Cenpl, Cers6, Cfap20, Cgn, Chd7, Chek1, Chmp4c, Cldn25, Coq10b, Crb3, Crebrf, Cry1, Ctdspl, Cxcl10, Cxcl11,
Cxcl12, Cyp26a1, Cyp4b1, Dcaf13, Ddit4, Dipk2a, Edc3, Edem1, Edil3, Eef1e1, Eepd1, Efna1, Efna5, Eif1a, Eif4ebp3, Ell2, Enc1, Epha3, Eva1a, Exo5, Fahd1, Fam117b, Fam13a, Fam20c, Fam89a,
Fbxl17l1, Fbxo30, Fbxo5, Filip1l, Fkbp5, Fmo2, Fmo3, Fmo5, Foxa3, Foxo1, Foxo3, G0s2, Gabpb1, Gadd45b, Gar1, Gata6, Gclc, GM28035, Gpatch4, Gpd1l, Gpr146, Gpr37, Gramd4, Gucd1, Gucy1b2,
H6pd, Hacl1, Hecw2, Herpud1, Hes1, Hjv, Hrk, Hspb1, Hycc2, Hyls1, Id2, Id4, Igfbp1, Igtp, Il6r, Il6st, Inhba, Inhbe, Ip6k2, Irf1, Irgm2, Irs2, Itga5, Itpr1, Ivns1abp,
Jam2, Junb, Jund, Kank1, Kank2, Kdsr, Kif20b, Kif22, Klf13, Klf15, Klf3, Klf9, Krt10, Krt18, Lama3, Lin7a, LOC100912041, LOC102546992, LOC102547700, LOC102554026, LOC102554796, Lpar6, Lpin1, Lurap1l, Lysmd2,
Lyst, Macir, Mafg, Mcm4, Mcm6, Mdm2, Mest, Mfsd2a, Mga, Mgam, Mical2, Mid1ip1, Mknk2, Mt2, Mtss1, Mx2, Mybl1, Myo1b, Myorg, N4bp2l1, Nampt, Nav2, Nfe2, Nfe2l2, Nfkbia,
Nol8, Nr0b2, Nr1d2, Nr1h4, Nrip1, Nt5e, Nudt4, Oaf, Onecut2, Osbpl11, Pacsin3, Pald1, Palmd, Paqr7, Pbk, Pde4b, Pdgfrb, Per2, Pfkfb1, Phlda3, Phldb2, Pkdcc, Plcxd2, Plin2, Pm20d2,
Pold3, Polg2, Polr1b, Polr1f, Poteml2, Ppargc1a, Ppcs, Ppfibp2, Ppm1k, Ppp1r15a, Ppp2r2b, Pptc7, Prc1, Proser2, Prox1, Rapgef4, Rapgef5, Rarres1, Rassf6, Rb1, Rbl1, Rbm27, Rbm47, Rcbtb1, Rell1,
Retreg1, Rffl, Rgs16, Ripk4, Rnf11l2, Rnf125, Rnf19a, Rprm, RPS4L, Rtn4rl1, S1pr1, Saxo6, Scpep1, Sdc4, Sds, Sgf29, Sgk1, Sh3bp5, Sh3yl1, Shld2, Simc1, Slc10a2, Slc13a4, Slc16a10, Slc19a2,
Slc25a15, Slc25a32, Slc2a1, Slc34a2, Slc38a2, Slc38a3, Slc45a3, Smc2, Smc4, Spata13, Spon2, Spring1, Srsf4, Ssx2ip, Stard13, Stat3, Stx2, Syne1, Synpo, Tbc1d9, Tcf7l2, Tdo2, Tef, Tent2, Tent4a,
Tent5a, Thoc5, Tle1, Tmcc3, Tmem144, Tmem64, Tnfaip2, Tnfaip8l1, Tnfrsf1b, Top2a, Tor3a, Trib1, Trim47, Tsc22d1, Tsc22d3, Tsku, Tsr1, Ttk, Ube2c, Ube2g2, Wasl, Xbp1, Xiap, Zfp189, Zfp354a,
Zfp622, ZFP750, Zfpm1
